Set: CRCGN015_MCF10A.TP53.M_24H:K20
Species: Homo sapiens
Database: Harmonizome dataset Carcinogenome Chemical Perturbation Carcinogenicity Signatures
Description: kynurenic-acid 34.54 um perturbation at 24 h in MCF10A.TP53.M (Carcinogenome)
Set type: small molecule perturbation
Association: gene-small molecule perturbation associations by differential expression of gene following small molecule perturbation
Measurement: gene expression by L1000 assay

Increased expression (21):
ADAM10, KLHL21, SPAG4, SLC25A14, LGMN, CA9, IL13RA1, CLN6, MINDY2, DNAJC11, SLC5A6, PRR7, SSBP3, GYPC, ZNF134, METRN, ARPP21, TBC1D31, VAMP3, LTF, ARHGEF38

Decreased expression (23):
- CANT1 (calcium activated nucleotidase 1)
- KIF14 (kinesin family member 14)
- C2CD5 (C2 calcium dependent domain containing 5)
- ADI1 (acireductone dioxygenase 1)
- TARBP1 (tRNA guanosine 2 -O-methyltransferase TARBP1)
- HSPA1A (heat shock protein family A (Hsp70) member 1A)
- ANKRD10 (ankyrin repeat domain 10)
- CD320 (CD320 molecule)
- THAP11 (THAP domain containing 11)
- IGF2R (insulin like growth factor 2 receptor)
- TBPL1 (TATA-box binding protein like 1)
- ETNK1 (ethanolamine kinase 1)
- NUBPL (NUBP iron-sulfur cluster assembly factor, mitochondrial)
- IGFBP7 (insulin like growth factor binding protein 7)
- MANSC1 (MANSC domain containing 1)
- CEP192 (centrosomal protein 192)
- LGALS3BP (galectin 3 binding protein)
- CMAS (cytidine monophosphate N-acetylneuraminic acid synthetase)
- RPA3 (replication protein A3)
- SYNJ2BP (synaptojanin 2 binding protein)
- TMED10 (transmembrane p24 trafficking protein 10)
- RGS2 (regulator of G protein signaling 2)
- RPL39L (ribosomal protein L39 like)
